Set: RPS6KB1
Species: Homo sapiens
Database: Harmonizome dataset CM4AI KOLF21J CRISPRi Gene Perturbation Atlas
Description: ribosomal protein S6 kinase, 70kDa, polypeptide 1. This gene encodes a member of the ribosomal S6 kinase family of serine/threonine kinases. The encoded protein responds to mTOR (mammalian target of rapamycin) signaling to promote protein synthesis, cell growth, and cell proliferation. Activity of this gene has been associated with human cancer. Alternatively spliced transcript variants have been observed. The use of alternative translation start sites results in isoforms with longer or shorter N-termini which may differ in their subcellular localizations. There are two pseudogenes for this gene on chromosome 17. [provided by RefSeq, Jan 2013] (NCBI Entrez Gene Database, 6198)
Set type: gene perturbation
Association: gene-gene perturbation associations by differential expression of gene A following perturbation of gene B
Measurement: gene expression by RNA-seq

Increased expression (266):
PRB4, SPATA31A6, PDYN, PCDHB1, PKP1, PNMA5, STRIP1, VSTM2B, LRRC55, CORT, SLC22A13, OLIG3, ZNF713, KMT2B, SPAM1, OR8A1, ROBO4, ACTL10, PLCXD3, LTC4S, NTRK1, EIF2AK4, MYBL1, ABCC2, SLC2A4RG,
CFAP74, SLC6A1, ZNF506, MAP9, SACK1A, CIITA, SIRT1, SLC28A2, DPPA3, TMEM82, OXT, TAS2R13, ACOT12, SULT6B1, GRP, OVCH1, GYS2, TNFSF4, TENM2, EMCN, RGPD4, GLRA3, C1orf146, GPR20, C19orf38,
LYNX1, SLC39A5, ARHGEF15, GCKR, POSTN, RGL4, GSG1, PTGER2, PTGER1, ZNF556, JDP2, ERAP2, PCDHB10, HACL2, MCHR1, ST6GALNAC2, AANAT, PLEKHA8, SIM1, FIMP1, SLC1A7, IFIT1B, WDR64, VASP, OR1C1,
SRPK3, RAB36, ELFN2, NECTIN4, H3-5, LOC114841035, LIAT1, IRF2-DT, DUSP13B, LOC124903233, TMEM238L, EZHIP, GSG1L2, PEAK3, CCDC187, CFAP119, PLAAT4, CCN3, GPR37L1, ARAF, DNASE2B, OR11A1, SCRT2, ZIC4, CXCL16,
MSX2, PSAPL1, KCNG2, CD48, CYP2F1, EDAR, ZBTB16, MAGEB2, TACSTD2, AWAT1, SPDYC, GATA5, KL, SDR16C5, DYNAP, GPR83, LRRC70, TAS1R3, IL7R, ARHGAP15, PTH, SAA2, CCR9, TMEM179, CLDN9,
KCNK3, FAM209B, DRD5, FOXE3, LMOD3, DSC1, HRCT1, PLA1A, EGR2, CFAP47, CHRNA4, EPHA10, ITGA11, KCNV1, B9D1, TAF7L, KRTAP5-11, RBFA, SMAD2, OXGR1, SERPINB12, CACNA2D1, PIH1D2, KCNS1, CTAGE9,
RARA, TDRD12, SPINK9, HNRNPF, IL9R, SRSF12, LY6G6D, C1orf105, EFCAB11, RIPK1, PLA2G2C, OPTC, LAMB4, CCDC78, TEX29, RIIAD1, CCDC170, OR52N5, GSDMA, OR13G1, MYLK3, COL9A2, TPPP2, SIGLEC15, STRAP,
PRPH2, PRSS38, LY9, TYMP, DND1, LHX5, RGS4, MYH7B, GCGR, ADPGK, CCL27, TPRX1, MEGF8, SLC34A2, AGBL1, FOXP3, GRAPL, WT1, PRAP1, ASAH2, GCM2, LRRC74B, PUM1, CYP2C19, GLT6D1,
POTEJ, TEX38, HMGB1, TNS2, GPR78, CYP4B1, SOST, RASGRF1, RCN2, DCST2, CLEC2A, IRX4, CORIN, GLB1L, CHRDL2, FLNC, PARD3B, C17orf78, DAND5, CARD9, HEMGN, NTSR2, CREM, LRRC32, ALAS2,
PHOSPHO1, KCNC2, PRSS50, HSPB9, COL11A2, NAP1L5, C9orf50, AOC3, NUTM2B, ADIRF, PCDHGB2, APOD, LPAR5, EDEM1, POLR3C, TENM4, WDR3, NEK4, FMC1, ACSL3, REEP3, CMTR1, VPS51, TEAD2, ZNF57,
BKGD, SFSWAP, MYH10, RASSF2, SPATA12, INSYN2B, NOPCHAP1, HES1, RIPOR3, VEZT, AKR7A2, SMG1, GRTP1, OPN3, ZNF639, ZNF850

Decreased expression (180):
C2CD2L, DRP2, HERPUD2, TNFAIP2, DIRAS1, ZNF106, DCUN1D4, ZBTB42, HYAL3, CPNE8, KHNYN, HMGCL, DMGDH, SLC26A8, PDE6B, TDRD7, KLKB1, LONRF2, JAM3, RDH16, ALDH1A2, RHOB, HIGD1B, TECTA, RAMP3,
UGGT2, MPP7, XPA, PMVK, DIO2, STOML2, GNRHR, GOSR1, KBTBD12, ST8SIA3, RASD2, ACTA2, LDB2, RAG2, EFNB1, MARS1, ALPG, MINDY4, CCNQ, VEGFD, KASH5, GARIN1B, ZNF723, H3C7, TMEM117,
NPIPB7, MUC3A, ACTRT3, ARFGAP3, SCRG1, PTPRB, SYT15B, SERTAD3, PRSS12, UBLCP1, S1PR2, PRKCE, SLC9A7, LENG1, ZFP2, PIGBOS1, MSANTD7, CSTF3, ASB2, FADS6, ADCY10, RAPGEF3, ARL9, DNAJC28, GOLGA6C,
KCTD17, RIMS2, C3orf49, PIP4K2B, GPHA2, PHF21A, SPATA32, PLD6, SERPIND1, S100A14, FBP2, KDM8, CEMIP, SLC17A7, MFNG, EIF3CL, LRRK2, TMEM130, HCK, FTCDNL1, TBXA2R, CNPY3, DNAJC15, ATP6V1E1, ABI3,
ADM5, TSKS, NDC1, RNF212, DDX19B, ENTPD2, ZNF439, SLC25A18, MMP28, GGCT, SMARCC1, DEF8, SAR1A, LRRC9, FARSB, PCNX1, BCLAF3, TNS1, AP2S1, DNM1L, CLINT1, CCSER2, ADNP2, ATP5MJ, C10orf88,
MED31, HS6ST3, EIF2S3, KIF7, ARMC2, DPM3, EML1, PARP11, RAB38, LIME1, NBPF10, CRIP1, GTF2A1L, ACP3, KCNJ12, CLSPN, LRP2, ORMDL2, SFMBT1, NLGN3, MSL3, TMEM129, FHAD1, C19orf33, CREBZF,
JMY, EPB41L3, RPRD1B, NPIPB4, SEMA7A, ING1, NCCRP1, TMC8, ARHGEF38, PLEKHN1, H4C6, H4C4, NTAN1, ABCB4, LCAT, TMEM204, CRTC2, DNAJC18, ADRB2, PON3, SLC13A5, MANSC4, KNSTRN, CYP2J2, GEM,
YLPM1, GOLGA5, CDC42SE1, CD72, METTL23
